Set: FUT8
Organism: Homo sapiens
Source: Enrichr library LINCS L1000 CRISPR KO Consensus Sigs
Set type: genes differentially expressed after knockdown, knockout, mutation or overexpression of the named gene
Resource: https://maayanlab.cloud/sigcom-lincs/#/Download

Up-regulated or higher (240):
ACOT9, ACP5, ACTG2, ACVR1B, ADCY9, AK4, ALAD, ALOX5, ALOX5AP, ANXA2, ANXA3, AOC1, APOBEC1, ARFGAP3, ARG1, ARID4B, ARPC3, ARPC5, ASB13, ASH2L, ATG3, ATP2B1, AZIN1, BAG3, BCL2A1,
BIRC3, BSPRY, BTG1, C2CD5, C3AR1, C5AR1, CALML4, CAMP, CASP1, CCDC85B, CD14, CDC42, CDC42EP4, CDH1, CDH17, CDS1, CEACAM6, CFB, CITED2, CKS2, CLEC11A, CNN1, COL4A5, CPB1, CRK,
CST3, CSTA, CTSB, CTSG, CTSS, CXCL1, CXCL8, CYBB, DACH1, DAZAP2, DCK, DCPH1, DEFA6, DES, DMBT1, DSTN, DUSP1, EGLN3, EIF5, ELANE, ENC1, EPCAM, EPHB2, ESR1, ETS1,
ETS2, EZR, F2RL1, FCER1G, FCN1, FERMT1, FKBP10, FOXF1, GALNT3, GALNT6, GALNT7, GCA, GJA1, GLIPR1, GLRB, GNAQ, GPA33, GRAMD1C, HAT1, HBEGF, HCK, HEBP1, HECA, HIC2, HLA-C,
HLA-DQA1, HLA-F, HMGB2, HPRT1, IFI30, IFITM1, IL6ST, IL7R, ITGA5, ITGA6, ITGAE, JPT1, KANSL2, KCTD12, KIF20A, LCN2, LEF1, LGALS2, LMNB1, LPAR6, LPCAT3, LSM5, LTB, LTF, LY75,
LYZ, MANSC1, MAX, MB, MCM6, MGAM, MID1, MMP9, MNDA, MPO, MYB, MYCL, MYLIP, NAAA, NAT1, NCK1, NEU1, NLRP2, NMU, NREP, NRIP3, NUSAP1, OAT, OAZ1, OGFRL1,
OLFM4, PANK2, PCLAF, PCNA, PDIA3, PGGHG, PIP, PLBD1, PLEK2, PLEKHF2, PLK2, POLE3, PPID, PPP1CA, PPP2R5A, PRNP, PRPF4, PRSS16, PRSS21, PSD3, PTP4A2, PYCARD, RAD23B, REEP5, REG1A,
REG1B, RESF1, RETN, RGCC, RGS10, RGS13, RIN2, RMND1, RSRP1, S100A10, S100A12, S100A8, S100A9, SCNN1A, SDC2, SERPINB1, SERPINI1, SH3BGRL, SHMT2, SHTN1, SLC22A4, SLC25A13, SLC2A3, SLC31A2, SLC44A4,
SLC5A1, SNRPB, SOD2, SOX9, SPINK4, SPINT2, SPTSSA, SRD5A1, TACSTD2, TAF11, TASP1, TBC1D8, TBX3, TCN1, TGM2, THAP11, TMED7, TMEM123, TMEM230, TNC, TNFSF10, TOB1, TOX3, TPM2, TRAM1,
TRMT5, TSPO, TUFT1, TYMS, TYROBP, UFM1, UTP14A, VAMP8, VNN1, WFDC2, YIPF5, YWHAB, ZBTB18, ZNF652, ZWINT

Down-regulated or lower (243):
ABAT ABCA8 ADH1B AKR1C1 AKR1C2 AKR1C3 AKT1 ALCAM ANGPT1 ANKRD11 ANXA10 APOD AQP1 ARHGAP29 ASCL1 ASS1 ATP6V0E2 ATP6V1D BBX BEX1 BGN BRD4 CACNA1A CADM1 CALB1
CALCA CALML5 CAMSAP2 CAPRIN2 CD58 CIT CLIC3 CLIC5 CLIP3 COL11A1 COL15A1 CPE CREB3L2 CXCL12 CYB5R3 CYP1B1 CYP26B1 DAPK1 DCN DEPP1 DHCR7 DHRS2 DKK2 DLC1 DNAJA3
DNAJC6 DPYSL3 DST ECM2 EEF1A2 EFHD1 EGFL6 EGR2 EHBP1 EIF1AY EPHX1 ERGIC2 FABP4 FAM3C FASN FEZ2 FGF9 FIS1 FMO1 FMO2 FOXJ3 FUT8 G6PC3 GLG1 GNAS
GOLGA8A GOLGA8H GPC3 GPX3 GSK3B HACL2 HEXA HILPDA HMG20B HMGCS1 HMGN3 HNRNPL HOPX HUWE1 IFIT2 IGFBP4 IGFBP5 IGFBP6 IMPDH1 INAVA IPO13 ISLR ITGB4 ITIH5 ITM2A
JAM2 KCNAB2 KDELR1 KDM5D KL KRT7 L1CAM LAMB1 LARP1 LAT2 LGALS1 LMCD1 LMO3 LPIN1 LPL LRP1B LRPPRC LSP1 MAGEA12 MAGEA3 MAGEA4 MAGEA6 MAGED1 MAMLD1 MAPKAPK2
ME1 MEOX2 MFAP2 MFAP5 MICAL2 MPZ MSMB MT1M MXRA5 MYH10 NCOR2 NDN NEBL NFASC NFAT5 NID1 NID2 NKX2-2 NOTCH1 NPIPA1 NPY1R NRCAM NT5DC2 NUAK1 NUCB1
OBSL1 OLFML3 ORC1 OXTR PBX3 PCCB PCK1 PCOLCE2 PCSK1N PDGFRB PDZD2 PEG3 PFN2 PLA2G4C PLAGL1 PLPP1 PNMA2 PNOC PODXL PPIF PPP1R1A PRKD3 PTGIS PTP4A3 PTPRK
RBM34 RFTN1 RHBDF1 RHOBTB3 RUNX3 S100P SCG2 SCG3 SCRG1 SDC1 SEC14L1 SERPINA3 SERPINA5 SERPING1 SF3A2 SGCE SLAMF1 SLC12A1 SLC2A10 SLC2A4RG SLC39A14 SLC4A2 SLC7A5 SLCO4A1 SLIT1
SMAD2 SNX10 SOX10 SOX11 SPEN SPOCK1 SRPX SSH1 STAU1 SUV39H1 TAC1 TCTA TDO2 TESC TF TGFB1 TGFBR3 THBS2 TIMP3 TIMP4 TLN1 TLR7 TM9SF3 TNFRSF17 TNFRSF1A
TNS1 TSLIG3A TSPYL5 TUBB2B UBA1 UBR4 UCHL1 UGDH UMOD USP11 WDR26 WNK1 ZBED2 ZBTB16 ZCCHC24 ZIC1 ZMYM2 ZSWIM8
